Organism: Homo sapiens
Source: CM4AI KOLF21J CRISPRi Gene Perturbation Atlas, Harmonizome

Up-regulated genes (204):
AAGAB, ACTG1, ADGRF4, ADSL, AKAP3, ALB, ANKRD13B, ANKRD34B, APOC2, AQP8, ARR3, ASB17, ATP1A4, AVPR1B, AVPR2, B4GALNT1, BCL2L15, BPIFA2, C18orf63, C1orf141, C22orf31, CABP7, CABS1, CATSPERB, CCDC198,
CCNQ, CD1C, CD79A, CD8B2, CDRT15L2, CEACAM6, CERKL, CES2, CFAP97D1, CHAT, CHD2, CLEC20A, CNTNAP3C, COL19A1, COXFA4L3, CRTAM, CYP26B1, CYP2A13, DBX2, DDX24, DMTN, DNAAF6, DNAJB13, DOK7, DSC1,
DUSP26, EDAR, EDN3, ELOA2, ENTPD6, ERH, ERICH6B, ERLEC1, EVA1B, FAM168B, FAM220A, FAM90A26, FBXL8, FBXO5, FGL2, FKBP1C, FOXA1, FOXC1, FRMD6, GARIN1A, GBA3, GCSH, GFAP, GFRAL, GGT5,
GLYATL1B, GNG5B, GPR6, GPX2, GREM1, GUCY1A1, H2BC1, HIPK3, HK3, HPR, HUS1B, ICAM2, IER2, IHH, IL23A, IL37, KCNJ15, KCNJ5, KCNU1, KCNV1, KHDC3L, KHSRP, KLK6, LGALS4, LITAFD,
LMAN1L, LMOD2, LY6H, MAGEC3, MAP2K1, MAP3K7CL, MARVELD2, MAS1, MEOX1, MISP, MROH2B, MS4A5, MS4A8, MTMR4, NAA11, NDRG1, NKPD1, NOTCH2NLB, NUPR1, NYX, OC90, OIT3, OR13A1, OR1R1, OR2AJ1,
OTOP3, P2RX4, PADI1, PCARE, PCDHGA3, PCDHGA4, PCGF6, PGGHG, PHGR1, PHTF1, PIP4P2, PLIN1, POTEI, POTEJ, PSG3, PTGR1, PTGS2, PTPN22, RAB44, RBP4, RCVRN, RD3, RGS13, RLN3, RNF113B,
RPS19, S100B, SCNN1B, SLC11A1, SLC16A6, SLC23A1, SLC34A3, SLC46A2, SLC4A1, SLCO1B3, SLURP2, SOST, SOSTDC1, SOWAHA, SPON2, SRGN, SSX5, STEAP4, STPG3, STT3B, TAFA3, TAL1, TAS2R10, TBC1D10C, TCN1,
TDRD9, TEKTL1, TEX13B, TEX55, THSD8, TM4SF5, TMEM176A, TMPRSS13, TNFRSF19, TNPO1, TRAF1, TSHB, TSTD1, TTLL1, TUBA3E, UCP3, UMODL1, VAMP4, VAX2, VSX1, VWA3B, WIPF3, WNT8B, ZC3H11D, ZNF207,
ZNF562, ZNF675, ZNF76, ZSCAN5B

Silenced gene: PTGES2
